Organism: Homo sapiens
Source: Enrichr library LINCS L1000 Chem Pert
Set type: genes differentially expressed after treatment with a drug or compound
Resource: https://clue.io/

Up-regulated or higher (26):
- CTSS (cathepsin S)
- TPST2 (tyrosylprotein sulfotransferase 2)
- MEF2C (myocyte enhancer factor 2C)
- SH3TC1 (SH3 domain and tetratricopeptide repeats 1)
- PSPH (phosphoserine phosphatase)
- EIF5A (eukaryotic translation initiation factor 5A)
- HPRT1 (hypoxanthine phosphoribosyltransferase 1)
- FGFR2 (fibroblast growth factor receptor 2)
- GALNT3 (polypeptide N-acetylgalactosaminyltransferase 3)
- APOBEC3G (apolipoprotein B mRNA editing enzyme catalytic subunit 3G)
- CAST (calpastatin)
- FOSB (FosB proto-oncogene, AP-1 transcription factor subunit)
- CD9 (CD9 molecule)
- BLNK (B cell linker)
- EPHB2 (EPH receptor B2)
- MID1 (midline 1)
- SORBS3 (sorbin and SH3 domain containing 3)
- CHPT1 (choline phosphotransferase 1)
- NPY (neuropeptide Y)
- SIRT3 (sirtuin 3)
- PLS1 (plastin 1)
- TCF4 (transcription factor 4)
- CYBB (cytochrome b-245 beta chain)
- NEDD9 (neural precursor cell expressed, developmentally down-regulated 9)
- ETS2 (ETS proto-oncogene 2, transcription factor)
- DNAJB6 (DnaJ heat shock protein family (Hsp40) member B6)

Down-regulated or lower (58):
ACADVL, APOD, ARID4B, AZGP1, BCL6, BEX1, CD36, CFI, COL4A5, CYP1B1, DERL1, DUSP4, EEF1A2, ETV1, FASN, GOLGA8A, GOLGA8B, GOLGA8H, HMG20B, HNRNPD, HSP90B1, IFI27, IGFBP6, IL32, KRT14,
LAMA3, LAMB1, LGALS3BP, LOC100506653, LTF, MAGED1, MLPH, NEFL, NPY1R, PDZK1, PLAAT4, PLCB1, PNISR, RNH1, S100A8, S100A9, SCGB2A2, SELENBP1, SERPINA1, SEZ6L2, SFRP1, SLC2A10, SLC39A6, SLC6A8, SLPI,
SNCA, SPDEF, SUB1, TARP, TFF1, TFPI, TIMP3, UGT2B28

Gene set: LJP009 PC3 24H-SB-239063-10
